# AD-92-AP11_10uM

Organism: Homo sapiens
Source: Harmonizome dataset NIBR DRUG-seq U2OS MoA Box Gene Expression Profiles
Set type: drug perturbation
Association: gene-drug perturbation associations by differential expression of gene following drug perturbation
Measurement: gene expression by RNA-seq

Dose=10uM, Chenodiol, Farnesoid X Receptor (FXR) Agonists;11-beta-Hydroxysteroid Dehydrogenase Type 1 (11beta-HSD1) Inhibitors targeting HSD11B1, NR1H4 (Novartis, 10133)

Increased expression (7):
- ATP6V0B (ATPase H+ transporting V0 subunit b)
- HDAC5 (histone deacetylase 5)
- CRYAB (crystallin alpha B)
- MT2A (metallothionein 2A)
- MYL2 (myosin light chain 2)
- FAU (FAU ubiquitin like and ribosomal protein S30 fusion)
- POLR2I (RNA polymerase II subunit I)

Decreased expression (4):
- KPNB1 (karyopherin subunit beta 1)
- FDFT1 (farnesyl-diphosphate farnesyltransferase 1)
- TMEM248 (transmembrane protein 248)
- LMBR1 (limb development membrane protein 1)

Link: https://pubchem.ncbi.nlm.nih.gov/compound/10133
